Organism: Homo sapiens
Source: Harmonizome dataset LINCS L1000 CMAP CRISPR Knockout Consensus Signatures
Set type: gene perturbation
Association: gene-gene associations by differential expression of gene A following perturbation of gene B
Measurement: gene expression by L1000 assay

Increased expression (250):
PTGS2, SUPV3L1, RTN2, PEG10, HSPA1A, BCAT2, MBL2, TAC1, KANK1, NAV2, DNAJA3, TIMM22, BAMBI, ABCB1, DACH1, SPOCK1, KRT23, EFNB2, SLC7A5, PRR7, KAZN, AZGP1, LUM, DYNLL1, SST,
LIMCH1, GNA11, STC2, AMIGO2, KIF5B, L1CAM, PPP1R15A, KRT14, PRG2, WARS1, SLC38A1, VTCN1, PLK2, PPP1R13B, IER5, BASP1, PMEL, CXCL9, CHAC1, OXTR, ACKR3, CRP, ACTN4, PLIN2, NXN,
GPX3, LGALS3BP, PCP4, NEFH, GPC3, TUBA4A, TUFT1, PLXNC1, SV2C, YTHDF1, TRIO, CLGN, NIBAN1, SCGB1D2, SELE, IGSF3, MYC, E2F2, PTGER4, JCHAIN, GAREM1, GPX2, ADAMTS1, KIAA0930, SOWAHC,
ELF5, HMOX1, EXT1, RHOBTB3, ZIC1, GBA1LP, GATA6, INPP4B, MYLIP, GRIA2, AKR1C2, HSPA2, MTCL1, APOB, PLA1A, MAB21L1, COL9A2, GBP1, GSK3B, TYR, AMDHD2, NRIP3, ANKRD27, KLK11, MAP7,
CCDC86, PPP2R5E, ROPN1B, RBPMS, KIF1A, RPS4Y1, UGDH, GLS, NCDN, PACSIN2, BMP2, EPB41L3, DCT, SLC7A1, CITED1, SYNM, SLC75A1, REEP1, HOXD1, SMAD3, SLIT2, CAMK2B, NOAZFP, TM4SF1, CAVIN1,
TYRP1, HSPB8, MB, FIS1, LDOC1, DOCK9, EEF1A2, MAPK6, AKR1C1, LONP1, FZD2, CGA, IL17B, PLXNA2, KCNK3, BRD4, STX3, JUP, RRAGC, SCGB2A2, PRKCZ, RRBP1, FOLR1, ABCA2, CALCA,
MEIS2, LGR5, PROM1, PFN2, LAMA5, SOD3, ARMCX6, IGHMBP2, ITGA7, TGFBR3, PAGE1, TAGLN, RET, CXCL2, ABHD4, CLUH, GARS1, CLCN4, KDM5A, CLTB, NKG7, CSRP1, NAA15, TENT5A, CRABP2,
SPRY2, PKP4, H2BC12, OLFML2A, CDH1, ACADVL, PHACTR1, MSRB2, TFAM, SPATA20, PHACTR2, EGFL6, KRT17, DUSP2, APOBEC3B, RASIP1, SMTN, ENO3, NTRK1, SGCE, MAGEF1, RND3, PMP22, EML3, LDB3,
CAPN3, EPB41L1, KCNJ12, MITF, BBX, TRIB3, MYH9, XPNPEP1, IL6, EIF3B, HK2, CXCL10, CDK11A, SKIC2, DRAP1, FRY, ATP1A1, RPS6KA5, AGTR1, CACNA2D2, ERBB4, KEAP1, PI4KB, CRYAB, S100A4,
BCL7B, PLEKHA5, KLHL21, MFAP5, SLC3A2, NINJ2, NACAD, INHBE, SNAP25, KRAS, PPDPF, SEMA4C, CHD4, AUTS2, CTBP2, GYG1, OSBPL10, CADM1, GTF3C1, ESF1, SLC39A6, HSPA5, TSC22D2, TES, GALC

Decreased expression (250):
WASHC4, CHP1, CA2, SIRT3, F13A1, CD14, MAFB, MOXD1, STEAP1, CSTA, CDCA4, NUSAP1, SERPINA1, VCAN, FCGBP, XIC, C5AR1, RAMP1, NUDT11, SATB2, ACOX2, SLC1A1, SDC2, CD52, ABHD6,
CDC42, CFI, HOPX, FABP7, GLIPR1, IFITM1, RNASET2, CEACAM6, SELENOP, GLUL, FCGR2A, SELL, CD99, EVI2A, RGCC, CDK14, ITM2C, SCAMP1, MUC5B, KMO, CLDND1, HLA-DMB, RRM2, CLEC7A, SERPINF1,
AQP9, GRB14, ST6GAL1, TXNDC9, RPS5, MPC2, RGS10, DEFB1, CLDN10, CETN2, PRKCA, ID3, DHRS3, DAXX, BID, THEMIS2, CLEC11A, EIF2S3, ESD, SQOR, SKAP2, MAP2K6, HS2ST1, TFPI, ANXA6,
BAALC, CEACAM5, SELENOT, PAPSS2, FDX1, PEG3, SPARC, HSD11B1, RETREG1, BGN, DAPK1, MGP, RNF130, PLAUR, TCTN1, CD93, SLC39A8, DOCK4, GYPC, DPYD, RIDA, RDX, FCER1G, LZTFL1, LPAR6,
TRAM1, SERINC5, RNASE6, MARCKS, FAR2, TRPS1, NPTX2, DLD, HS3ST1, SYBU, GOLM1, ANKS1B, RBMX, CPD, CLMN, KYNU, TBC1D31, SRSF1, PRKACB, SDHD, TMEM230, PRKCB, DHRS9, CTSS, S100A9,
THBS1, LYZ, LTF, FERMT1, GALNT12, MOCS2, CD200, TYROBP, ARRB2, CARHSP1, ZNF277, GFPT2, LEFTY1, SPON1, CCL13, NCK1, KCTD12, RARRES2, MDFIC, NDUFV2, LDB2, EGR2, RNF14, ZNF195, JPT1,
TADA2A, PDE6D, MREG, CYTIP, SH2B3, MRPL42, MMD, CAMK2N1, ALDH2, MRPL19, CNOT8, LTA4H, PRDX4, NT5E, SCP2, ATP5PD, XRCC5, SLC35A1, DYNLT3, COL6A1, RAB40B, NAP1L3, LY86, MS4A6A, UBE2H,
SRSF6, ECI2, OAS2, CLCA1, SLC25A46, PSD3, B3GNT1, MRTFB, BPHL, APIP, ARPC3, RSL24D1, SLC15A2, SORD, LTB, PRRX1, MYD88, PITPNC1, MARCKSL1, SLC1A3, GTF2E1, GPX1, SLCO2B1, TSPAN13, LAIR1,
TAF12, RESF1, ADAM28, MSMO1, IL27RA, AP1S2, MTARC2, GDI2, UNG, DRC9, HMGB3, MMP1, MS4A1, CRLF3, ERO1A, FZD5, ITGB3BP, OSGEPL1, CASP10, CRIP1, CAPZA2, TSPAN1, HSD11B2, FEZ1, IL10RB,
SSR3, CAV2, PLAU, CYBB, RBBP4, DCUN1D4, CARD8, SIAH2, PDPN, SMAGP, CADPS2, SERPINB9, ENC1, SET, SERPINA3, HOXB6, PLS1, RPA3, DIRAS3, CHI3L2, MAN1C1, ALDH5A1, BPGM, CH25H, RARRES1

Gene set: NDUFA1
NADH dehydrogenase (ubiquinone) 1 alpha subcomplex, 1, 7.5kDa. The human NDUFA1 gene codes for an essential component of complex I of the respiratory chain, which transfers electrons from NADH to ubiquinone. It has been noted that the N-terminal hydrophobic domain has the potential to be folded into an alpha-helix spanning the inner mitochondrial membrane with a C-terminal hydrophilic domain interacting with globular subunits of complex I. The highly conserved two-domain structure suggests that this feature is critical for the protein function and might act as an anchor for the NADH:ubiquinone oxidoreductase complex at the inner mitochondrial membrane. However, the NDUFA1 peptide is one of about 31 components of the "hydrophobic protein" (HP) fraction of complex I which is involved in proton translocation. Thus the NDUFA1 peptide may also participate in that function. [provided by RefSeq, Jul 2008] (NCBI Entrez Gene Database, 4694)
Link: https://ncbi.nlm.nih.gov/gene/4694
